Gene set: BRD-A24396574_celastrol_SKBR3_24_h_1.11_um
Species: Homo sapiens
Database: Harmonizome dataset LINCS L1000 CMAP Signatures of Differentially Expressed Genes for Small Molecules
Set type: small molecule perturbation
Association: gene-small molecule associations by differential expression of gene following small molecule perturbation
Measurement: gene expression by L1000 assay

Increased expression (141):
1060P11.3, ABCC1, ABCG1, ABHD4, ACOT13, ADM, AMDHD2, ANGPT1, ATF3, ATF7IP, AVPI1, BAG3, BNIP3, BNIP3L, CBS, CD55, CDKN1A, CEMIP, CEMIP2, CHAC1, CHMP1B, CLDN8, CST1, CTH, CTSA,
CTSL, CYB5R1, DDIT3, DENND1B, DLX2, DNAJB2, DNTTIP2, DSP, DST, DUSP1, EEIG1, EGF, ELL2, EMC3, EMP3, FASTKD5, FN1, FOSL1, FOXD1, FTH1, FZD2, GAB2, GABARAPL1, GADD45A, GADD45B,
GBA1LP, GCLC, GDF15, GLRX, GPR137B, GPRC5A, GREM1, GTPBP2, HBP1, HMOX1, HSPA2, HSPA6, HSPB8, HTATIP2, IFRD1, IGF2BP3, INHBA, IRS2, KDM3A, KDM5B, KEAP1, KLHL24, LCN2, LORICRIN, MAFF,
MAFG, MAP1LC3B, MAPK6, MARCHF6, MDK, ME1, MIR22HG, MVP, MXI1, MYO10, NCOA3, NEAT1, NEU1, NPC1, NQO2, NR4A2, NR4A3, P4HA1, P4HA2, PBXIP1, PHF1, PHGDH, PHLDA1, PIR, PLIN2,
POLD4, PRAME, PSMD11, PTPN12, QPCT, QPRT, RAPGEF2, RIOK3, RNF13, SAR1A, SAT1, SERINC5, SERPINH1, SLC2A3, SLC31A2, SLC38A2, SLC3A2, SLC7A11, SNAI2, SOWAHC, SPTLC2, SQSTM1, ST3GAL1, TENT5A, TFDP2,
TFPI, TGFBI, TGIF1, TPP1, TUFT1, TUT7, UFD1, VEGFA, WNT5A, ZBTB43, ZFAND5, ZMYM2, ZNF274, ZNF292, ZNF394, ZSCAN31

Decreased expression (171):
ACADM, ACSL3, ADH1B, ADIRF, AHCY, AKR7A2, ALDH1A1, ANO1, ANXA3, APOD, ARHGAP29, ARHGDIB, ASPN, BHLHE41, BST2, C1QBP, C3, C7, CA12, CALM1, CAMKK2, CAV1, CCL2, CCNA2, CCND1,
CD24, CDC20, CDC42EP3, CDK1, CENPA, CEP15, CFB, CHRDL1, CILP, CLMN, CNDP2, COL3A1, COL4A6, CPE, CRIP1, CRIP2, CXCL12, CYB5A, DCK, DCN, DDX3Y, DHCR24, DHFR, DICER1, DLGAP5,
DPT, DPYSL2, DUT, EFEMP1, EHF, EIF5A, ELP1, FABP4, FAM120A, FASN, FBL, FBLN1, FHL1, FRZB, FSTL1, GABRP, GNB1, GNG11, GPD1L, GUCY1A1, HADH, ICMT, IFITM1, IFITM2, IFITM3,
IGF1, IGFBP5, IGFBP7, IGKC, IGL, IMPDH2, JCHAIN, KCNMA1, KCTD12, KIF18B, KIF20A, KRT19, KRT5, KRT7, LDHB, LRIG1, LTF, LUM, LYPLA1, LYZ, MAD2L1, MBNL1, MCAM, ME2, MELK,
MGP, MMP7, MYB, MYBL1, MYBL2, MYCBP, MYO5C, NAT1, NBL1, NBN, NDUFA5, NEK2, NFIB, NFKBIA, NME1, NOLC1, NPY, NPY1R, NR2F2, OGN, PA2G4, PADI2, PAFAH1B3, PBX1, PFKM,
PIK3R1, PLAC8, PLN, POLE2, PPIH, PRKCD, PSIP1, PTGDS, PTPRN2, PXDN, RARRES1, RGS13, RPL22, RRM2, S100A14, S100A4, SCG2, SCGB2A2, SCNN1A, SHANK2, SKIC8, SLC15A2, SLC37A4, SLC5A6, SORL1,
SPDEF, SRM, SRPX, SRSF1, SRSF6, SRSF7, STMN1, SUCLG2, TFDP1, TGFB3, TGFBR2, TMPO, TNFAIP6, TSPAN13, TYMS, UBR7, VTCN1, XBP1, ZDHHC6, ZMIZ1, ZWINT
